EPC1
Homo sapiens, CM4AI KOLF21J CRISPRi Gene Perturbation Atlas, Harmonizome

Up-regulated genes (279):
AADACL3 ABCC12 ABHD1 ACBD3 ACSS1 ADAMTSL2 ADTRP AGTR1 AJM1 AKR1C2 ALDH7A1 ALLC ALOX5AP ALX4 ANAPC13 ANAPC5 ANKRD54 ANKRD55 ANXA13 APLNR APOBEC3A APOL4 AQP7 ARMC12 ARMCX5-GPRASP2
ASB11 ASB14 BLNK BMP8B BMX BOLL BTBD9 C13orf46 C16orf54 CARD16 CARD6 CCDC102A CCDC134 CCDC171 CCDC54 CCDC89 CCL27 CCN6 CCNA1 CCNYL1 CCP110 CCR3 CCR8 CDH10 CEACAM21
CFAP57 CFAP73 CFB CHAD CHRNG CHST10 CIBAR2 CIMAP1D CLDN2 CLEC12A CLEC4E CLUL1 COL16A1 COL24A1 CPO CRB1 CRYAA CST4 CTTNBP2 CXCL13 CXCR4 CYGB CYLC1 CYP2D6 CYP3A43
DAO DCAF11 DDX21 DGKQ DIRAS2 DMP1 DMRT2 DMXL1 DNAH8 DNMT3L DPY30 DYSF ELMO3 ENTREP1 EPN3 ETV5 FAIM2 FAM227B FAM3D FAM90A1 FANCG FAT2 FOXD1 FZD7 GABRA1
GABRA6 GALNTL6 GLOD5 GLUD2 GPRIN2 GRB10 GSTT2 HABP2 HEATR9 HLA-DRB5 HOXB7 HRG HSPB9 IFNL4 IHH IRAG2 ISL1 KCNC2 KCNF1 KCNJ10 KCNJ16 KCNJ8 KCNV1 KDM5C KIAA1958
KLF2 KLHL41 KNG1 KRT3 LAYN LETMD1 LIPA LRRC36 LRRC73 LRRC9 MAGEB2 MEIKIN MEIOB MITF MLANA MMP20 MORC1 MR1 MRTFA MT1A MTX3 MYH7 MYL3 MYOC NAV3
NCEH1 NLRP7 NME8 NOD2 NOTUM NPPC NXPH1 OLIG1 OLIG3 OR2A1 OR5H2 ORC4 OTOP2 OVOL3 P2RY2 PABPC4 PARVG PCDHGA4 PCDHGB2 PIK3C2G PIPOX PKD2 PLA2G2C PLAAT4 PLAU
PLXND1 PMP2 PNPLA1 POF1B POSTN POU3F2 PPP1R14D PPP2R2C PRKG1 PRM1 PRSS51 PTGFR PTGIS PTGS1 PVRIG PXDN RASA4 RASD2 RASSF3 RNASE1 RPTOR RTN4RL1 RTP1 RUNX3 RYR2
S100A2 S100B SAMD5 SBSN SCG2 SCN5A SCRG1 SCYL3 SEC14L3 SEMA6A SFTPD SHE SHROOM4 SIGLEC15 SIRPB1 SKAP1 SKOR1 SLC22A6 SLC25A23 SLC25A25 SLC5A1 SLC6A20 SLITRK3 SLN SMIM17
SNX10 SOHLH1 SPAG6 SPI1 SPINT4 SPMIP9 SRARP SSTR4 STKLD1 STMN4 TAF12 TAF2 TAF7L TAFAZZIN TBCA TCHH TCP11X1 TEKTIP1 TEX19 TGM6 THBS4 TLR4 TMC1 TMEM176A TMEM212
TMEM213 TMEM232 TMEM52B TMEM63B TMPRSS4 TRAIP TRIM16 TRPM1 TSHZ1 TSSK1B TTLL2 TUBA4B TUBB1 TUBB2A UCN UGT1A8 UGT2B4 UNC45B UNC5D UTP4 VRK1 VWA5B2 WFDC9 YWHAG ZNF503
ZNF556 ZNF57 ZNF804A ZSCAN4
